CPC018 NPC 24H-oxymetazoline hydrochloride-10.0
Homo sapiens, Enrichr library LINCS L1000 Chem Pert

Set type: genes differentially expressed after treatment with a drug or compound
Resource: https://clue.io/

Up-regulated or higher (29):
UTP25 GREM2 OPLAH BLOC1S1 APOBR BLNK PTPRF FMO2 ZNHIT2 C6orf62 BCR GTF2E2 TFDP1 ANKRD49 ELAVL1 ABHD5 COL5A3 GMNN CAPNS1 LINC00588 ADCY2 SNX13 DNAAF2 CNPY2 HESX1
ARHGAP25 FZD1 SLC1A1 BMP8B

Down-regulated or lower (73):
- ACLY (ATP citrate lyase)
- AK2 (adenylate kinase 2)
- ANKRD12 (ankyrin repeat domain 12)
- AP1S1 (adaptor related protein complex 1 subunit sigma 1)
- ARF6 (ARF GTPase 6)
- ATXN10 (ataxin 10)
- BEX4 (brain expressed X-linked 4)
- BNC2 (basonuclin zinc finger protein 2)
- BTF3P11 (basic transcription factor 3 pseudogene 11)
- BTG1 (BTG anti-proliferation factor 1)
- CCL18 (C-C motif chemokine ligand 18)
- CD81 (CD81 molecule)
- CEND1 (cell cycle exit and neuronal differentiation 1)
- CLIP1 (CAP-Gly domain containing linker protein 1)
- CLN3 (CLN3 lysosomal/endosomal transmembrane protein, battenin)
- CLN5 (CLN5 lysosomal BMP synthase)
- CTNNAL1 (catenin alpha like 1)
- CYP2E1 (cytochrome P450 family 2 subfamily E member 1)
- DKFZP434A062 (uncharacterized LOC26102)
- EP300 (EP300 lysine acetyltransferase)
- ETS1 (ETS proto-oncogene 1, transcription factor)
- FOXM1 (forkhead box M1)
- GMFB (glia maturation factor beta)
- GMPPA (GDP-mannose pyrophosphorylase A)
- GNL3L (G protein nucleolar 3 like)
- HMOX1 (heme oxygenase 1)
- IFT81 (intraflagellar transport 81)
- IGFBP1 (insulin like growth factor binding protein 1)
- IGHMBP2 (immunoglobulin mu DNA binding protein 2)
- IMPG1 (interphotoreceptor matrix proteoglycan 1)
- INF2 (inverted formin 2)
- ING1 (inhibitor of growth family member 1)
- JMJD7 (jumonji domain containing 7)
- KIF17 (kinesin family member 17)
- KNOP1 (lysine rich nucleolar protein 1)
- L1CAM (L1 cell adhesion molecule)
- MEIS3P1 (Meis homeobox 3 pseudogene 1)
- MVB12B (multivesicular body subunit 12B)
- MYCBP2 (MYC binding protein 2)
- NCR3 (natural cytotoxicity triggering receptor 3)
- NPEPL1 (aminopeptidase like 1)
- NPRL3 (NPR3 like, GATOR1 complex subunit)
- NQO2 (N-ribosyldihydronicotinamide:quinone dehydrogenase 2)
- NR2E3 (nuclear receptor subfamily 2 group E member 3)
- NR4A3 (nuclear receptor subfamily 4 group A member 3)
- NRXN2 (neurexin 2)
- NTRK2 (neurotrophic receptor tyrosine kinase 2)
- OR10J1 (olfactory receptor family 10 subfamily J member 1)
- PHKA1 (phosphorylase kinase regulatory subunit alpha 1)
- PPP1CA (protein phosphatase 1 catalytic subunit alpha)
- PPP1R14B (protein phosphatase 1 regulatory inhibitor subunit 14B)
- PRDM5 (PR/SET domain 5)
- PRR14 (proline rich 14)
- PRX (periaxin)
- PSMD10 (proteasome 26S subunit, non-ATPase 10)
- PTBP2 (polypyrimidine tract binding protein 2)
- PTPRC (protein tyrosine phosphatase receptor type C)
- PVR (PVR cell adhesion molecule)
- REEP4 (receptor accessory protein 4)
- RELB (RELB proto-oncogene, NF-kB subunit)
- RPA1 (replication protein A1)
- RREB1 (ras responsive element binding protein 1)
- SLC27A3 (solute carrier family 27 member 3)
- SOX11 (SRY-box transcription factor 11)
- SPINK2 (serine peptidase inhibitor Kazal type 2)
- TAFAZZIN (tafazzin, phospholipid-lysophospholipid transacylase)
- TAPBPL (TAP binding protein like)
- TBC1D1 (TBC1 domain family member 1)
- ULK2 (unc-51 like autophagy activating kinase 2)
- USP15 (ubiquitin specific peptidase 15)
- VAMP3 (vesicle associated membrane protein 3)
- XK (X-linked Kx blood group antigen, Kell and VPS13A binding protein)
- ZKSCAN5 (zinc finger with KRAB and SCAN domains 5)
